Gene list: Altretamine-13 mg/kg in Corn Oil-Rat-Bone marrow-1d
Species: Rattus norvegicus
Database: Enrichr library DrugMatrix
Set type: genes differentially expressed in rat or human cells and tissues after a compound
Resource: https://ntp.niehs.nih.gov/drugmatrix/

Up-regulated or higher (302):
Gatad2b Rab29 Mrps5 Psmb3 Kmt5c Apobec1 Ifrd2 Chd3 Snrpa Bloc1s2 Ndufb8 Arf5 Ppp1r18 Tbc1d2b Map3k12 Hip1r Papss1 Psme1 Vps29 Hipk1 Lig1 Cln6 Baat Tpsb2 Rps17
Fbxo7 Fbxw11 Mob2 Msrb1 Pkd2 Prr3 Khk Alox5ap Tnfsf12 Cox19 Dapk1 Fcf1 Slpi Psme4 Eif4e2 Crebbp Cc2d1b Cib1 Hal Rgr Fcna Fancd2 Rhog Rraga Gata1
Hmox1 Pabir1 Ctdsp1 Tcof1 Tmem50a Psmb10 Usf2 Mcpt1 Pnrc2 Canx Bach1 Furin Dennd4b Tap1 Pip4k2a Psmb7 Map4k2 Limd2 LOC366772 Zc3h7a Tmem256 Apoa1 Amfr Atp6v0b Itm2c
Ptp4a3 Araf Bap1 Ucp2 Isca2 Ncln Pcmtd2 Syk Kel Smco4 Pitpnm1 Ezh1 Rbm22 Sert1 Adgre5 Cotl1 Kcnt1 Psmc4 Dek Mag Inpp5f Pgghg Banf1 Hbs1l Baz1b
Gstp1 Cndp1 Kifc1 Lamtor1 S100a9 Adam15 Cyb561a3 Srsf11 Hemgn Arap1 Mrpl18 Tnpo3 Setd1a Pts Dazap1 Ypel3 Spc24 Mxd3 Anapc2 Ap2m1 Sap18 Smox Gsta2 Myo1g Creg1
Atp1a3 Tor1aip1 Atg16l1 Idh3g Rhoc H1f0 Zmat2 Nap1l4 Hdac1 Srrm1 Trim28 Arl4a Tmpo Ppp1cc Pom121 Trak2 Trappc1 Prpsap2 Mdc1 Pbx2 Erp29 Naxe S100b Tjap1 Cabin1
Kat2b LOC682398 Pklr Apeh Dusp2 Sparc Usp5 Eif3g Brpf1 Stat2 Fmnl1 LOC685548 Atp6v1c1 Alad LOC100912041 Coro1b RT1-Da Acp5 Coq7 Tmem134 Fam89b Ints13 Bcas2 Cdr2 Ibsp
Triobp Zfp469 Ccr5 Lbr Dhrs11 Gypc Adra1b Gpsm3 Psmc1 Dpp7 Ywhag Ythdf1 Txnip Zc3h10 P2rx2 Nsun2 Prdx2 Taldo1 Anapc15 Rai14 Kansl2 Pcsk7 Pip4p1 Ddx27 Brd4
Utp3 Psma1 Rassf5 Mkrn1 Chst10 Kmt2b Arrdc1 Sae1 Srd5a3 Usp3 Phospho1 Odc1 Pigu Atp13a1 Cybc1 Git2 Isca1 Gga3 Prf1 Dhrs1 Kntc1 Ccdc12 Polr2i Tyrobp Ptpn18
Stk10 Gar1 C1qa Numa1 Slc6a18 Psmd3 Arhgap45 RGD1563521 Mgat3 Cmtm7 Kcnn4 Gtpbp2 Rpl39 Ndufs7 Gtf3c1 Rapsn Adra2b Asic3 Cops9 Akr1a1 Rec114 Cyb5a Prph Supt16h Farsb
Gnb1 ARD1 Trrap Tgfbr1 Cnpy3 Marf1 Stmp1 Map2k5 Arl5c Ubl4a Rpl21 Brd2 Atg101 Puf60 Lsp1 Rmnd5a Tmem222 Pmvk Wbp2 Btf3 Psmd13 Pip5k1c Scoc Sf3b2 Cox14
Csde1 Id3 Pbx3 Bnip3l Fnbp4 Tbpl1 Polr1h Eif2s1 Nprl3 Cd36 Sp140 Emc6 Bms1 Flna Rps3a Septin1 Alox15 Pcna Nsa2 Capn15 Smad5 Gadd45a Gda Orm1 Srsf5
Sdhb Sms

Down-regulated or lower (298):
Acly, Acta2, Actr10, Adora3, Afg3l2, Auh, Akap17a, Akt1, Alas2, Ankrd10, Ankrd13c, Anxa1, Ap1s2, Arf4, Arl6ip5, Arl8b, Atp2b1, Atp5f1a, Atp5f1c, Atp5mc1, Atp6ap2, Atp6v1a, Babam2, Bcap31, Bpgm,
Brk1, Brox, Bud31, Bzw2, C17h6orf62-ps1, Ca2, Calm2, Calm3, Cavin2, Cblb, Ccl6, Ccni, Ccz1, Cd37, Cd44, Cd63, Cd74, Cdc42, Cdc50a, Cdca4, Cdkn2c, Cdv3l1, Ceacam1, Cenpt, Cept1,
Cfap20, Cfl1, Chchd3, Chmp5, Churc1, Ciao2b, Cks2, Clta, Cltc, Cnot10, Commd8, Copb2, Cops2, Cox5a, Cox7b, Cr1l, Cs, Cxxc5, Derl1, Diaph1, Dnaja2, Dnajc9, Dnmt1, Dstn, Dusp7,
Dync1i2, Eif4e, Eif5, Eif5b-ps1, Emb, Emc10, Eri1, Esd, Fam174a, Fbxw5, Fech, Fgf9, Fgl2, Fhl1, Fth1, Gabarap, Gbe1, Gclc, Gclm, Gdi2, Glod5, Glul, Gmfg, Gripap1, Gspt1,
H2ax, Haus4, HIAT1, Hk1, Hmbs, Hmgb1, Hmgb2, Hmgn1, Hnrnpk, Hnrnpm, Hopx, Hp, Hprt1, Hrg, Hspa5, Hspa8, Hspe1, Ifngr1, Igfbp5, Ilk, Inhbe, Irak1, Itgb1, Jchain, Kdelr2,
Pnp, Krcc1, Lcp1, Lcp2, Ldha, Ldhal1, Lgals3, LOC120102456, LOC690109, Lrg1, Lsm5, Ltap1, Macroh2a1, Mcm5, Mdh2, Memo1, Mgst1, Mier1, Mki67, Mmp14, Mrfap1, Mrpl41, Mrps23, Msl1, Mthfd2,
Mxd4, Myh9, Ncapd2, Ndufb5, Ndufv2, Nedd4, Nek9, Nfe2, Nfyb, Cbfb, Nlgn2, Nme2, Nomo1, Nptn, Npy, Nup107, Os9, Pacc1, Pcbp1, Pck2, Pdia3, Pdlim1, Pecr, Pgk1, Phb2, Plac8,
Plbd1, Pon2, Popdc2, Ppp1cb, Prg2, Prr13, Psenen, Ptcd3, Ptpn11, Ptpn6, Rab27a, Rab5if, Rab6a, Rack1, Ran, Ranbp9, Rbbp7, Rbis, Rbm10, Rbm3, Rbm39, Rbm8a, Rere, Rilpl2, Rnasek,
Rnaset2, Rnf130, Rnpc3, Rpia, Rpl10, Rpl23, Rpl32, Rpl6, Rps10, Rps11, Rps15, Rps19, Rps5, Rps6, Rps8, Rpsa, Rrm1, Sdcbp, Sdf4, Sdhd, Sec11a, Secisbp2l, Selenof, Selenoh, Septin5,
Serbp1, Serf2, Sfpq, Sh3bgrl3, Skap2, Slc30a9, Slc40a1, Smap2, Snrnp27, Snrpb, Snrpel1, Snw1, Snx5, Sod1, Sod2, Spcs3, Spop, Srgn, Ss18, Ssr2, Ssx2ip, Stard7, Stmn1, Stt3b, Sub1,
Sypl1, Syvn1, Tacc3, Tacr1, Tagln2, Tardbp, Tceal8, Tcp1, Tfam, Tfrc, Tgoln2, Tln1, Tmcc2, Tmed2, Tmed7, Tmed9, Tmod3, Tnfsf13, Top1, Topbp1, Tprg1l, Tsc22d1, Tspan3, Tuba1b, Txn1,
Uba2, Ube2j2, Ubl3, Uhrf2, Uqcrh, Urod, Use1, Usp14, Usp32, Usp33, Vdac3, Vim, Vmp1, Vwf, Wdr1, Xpo1, Xpo7, Ybx3, Ywhah, Zc3h15-ps3, Zfand6, Zfp638
